Organism: Homo sapiens
Source: Harmonizome dataset CMAP Signatures of Differentially Expressed Genes for Small Molecules
Set type: small molecule perturbation
Association: gene-small molecule associations by differential expression of gene following small molecule perturbation
Measurement: gene expression by microarray

Increased expression (97):
- ABCA2 (ATP binding cassette subfamily A member 2)
- ADAMTS1 (ADAM metallopeptidase with thrombospondin type 1 motif 1)
- ADCY9 (adenylate cyclase 9)
- AMDHD2 (amidohydrolase domain containing 2)
- APBB1IP (amyloid beta precursor protein binding family B member 1 interacting protein)
- ARHGEF3 (Rho guanine nucleotide exchange factor 3)
- ARL15 (ARF like GTPase 15)
- ARL2BP (ARF like GTPase 2 binding protein)
- ATF6B (activating transcription factor 6 beta)
- AURKA (aurora kinase A)
- BLTP3B (bridge-like lipid transfer protein family member 3B)
- CASK (calcium/calmodulin dependent serine protein kinase)
- CBLIF (cobalamin binding intrinsic factor)
- CNNM1 (cyclin and CBS domain divalent metal cation transport mediator 1)
- CNOT4 (CCR4-NOT transcription complex subunit 4)
- DNAJB12 (DnaJ heat shock protein family (Hsp40) member B12)
- DOCK5 (dedicator of cytokinesis 5)
- DOHH (deoxyhypusine hydroxylase)
- DPY19L1 (dpy-19 like C-mannosyltransferase 1)
- DST (dystonin)
- DYNC2H1 (dynein cytoplasmic 2 heavy chain 1)
- ECM1 (extracellular matrix protein 1)
- EHBP1L1 (EH domain binding protein 1 like 1)
- ELK1 (ETS transcription factor ELK1)
- ENTPD4 (ectonucleoside triphosphate diphosphohydrolase 4)
- F12 (coagulation factor XII)
- FBXO46 (F-box protein 46)
- FBXW7 (F-box and WD repeat domain containing 7)
- FGF6 (fibroblast growth factor 6)
- FOXN2 (forkhead box N2)
- FRMPD1 (FERM and PDZ domain containing 1)
- FZR1 (fizzy and cell division cycle 20 related 1)
- GABRA4 (gamma-aminobutyric acid type A receptor subunit alpha4)
- GEMIN4 (gem nuclear organelle associated protein 4)
- GK (glycerol kinase)
- GPRC5D (G protein-coupled receptor class C group 5 member D)
- HIPK3 (homeodomain interacting protein kinase 3)
- HLA-DQB2 (major histocompatibility complex, class II, DQ beta 2)
- IGHG1 (immunoglobulin heavy constant gamma 1 (G1m marker))
- IL22 (interleukin 22)
- IL5RA (interleukin 5 receptor subunit alpha)
- KCNAB1 (potassium voltage-gated channel subfamily A regulatory beta subunit 1)
- KIAA0753 (KIAA0753)
- KLHL25 (kelch like family member 25)
- LOC157562
- MAPK8 (mitogen-activated protein kinase 8)
- MAPK8IP2 (mitogen-activated protein kinase 8 interacting protein 2)
- MBTPS2 (membrane bound transcription factor peptidase, site 2)
- MLLT10 (MLLT10 histone lysine methyltransferase DOT1L cofactor)
- MORC1 (MORC family CW-type zinc finger 1)
- MRAS (muscle RAS oncogene homolog)
- MREG (melanoregulin)
- MRTFA (myocardin related transcription factor A)
- MYOF (myoferlin)
- N4BP2L2-IT2 (N4BPL2 intronic transcript 2)
- NCR2 (natural cytotoxicity triggering receptor 2)
- NEAT1 (nuclear paraspeckle assembly transcript 1)
- NFE2L3 (NFE2 like bZIP transcription factor 3)
- NOTCH3 (notch receptor 3)
- NTRK2 (neurotrophic receptor tyrosine kinase 2)
- PATZ1 (POZ/BTB and AT hook containing zinc finger 1)
- PDE12 (phosphodiesterase 12)
- PGAP3 (post-GPI attachment to proteins phospholipase 3)
- PGLYRP4 (peptidoglycan recognition protein 4)
- PIP (prolactin induced protein)
- PIP5K1A (phosphatidylinositol-4-phosphate 5-kinase type 1 alpha)
- PPP2R5C (protein phosphatase 2 regulatory subunit B'gamma)
- PPP5C (protein phosphatase 5 catalytic subunit)
- PQBP1 (polyglutamine binding protein 1)
- PTH2R (parathyroid hormone 2 receptor)
- RASGRP2 (RAS guanyl releasing protein 2)
- RNF122 (ring finger protein 122)
- RNF39 (ring finger protein 39)
- RUNX1 (RUNX family transcription factor 1)
- SELPLG (selectin P ligand)
- SHFL (shiftless antiviral inhibitor of ribosomal frameshifting)
- SIPA1L1 (signal induced proliferation associated 1 like 1)
- SMAD3 (SMAD family member 3)
- SOS1 (SOS Ras/Rac guanine nucleotide exchange factor 1)
- SRR (serine racemase)
- STAT6 (signal transducer and activator of transcription 6)
- SYNGR1 (synaptogyrin 1)
- SYNJ2 (synaptojanin 2)
- TADA2A (transcriptional adaptor 2A)
- TECPR2 (tectonin beta-propeller repeat containing 2)
- TEX261 (testis expressed 261)
- TMEM51 (transmembrane protein 51)
- TNFAIP2 (TNF alpha induced protein 2)
- TPM2 (tropomyosin 2)
- TRAPPC14 (trafficking protein particle complex subunit 14)
- TRIM25 (tripartite motif containing 25)
- VPS13D (vacuolar protein sorting 13 homolog D)
- VPS53 (VPS53 subunit of GARP complex)
- WNT16 (Wnt family member 16)
- ZFYVE9 (zinc finger FYVE-type containing 9)
- ZNF235 (zinc finger protein 235)
- ZNF589 (zinc finger protein 589)

Decreased expression (97):
ACTR3B ACYP1 ADGRE2 AGPAT3 ALAD ALDOC ALG12 BMP15 C3 CALCOCO1 CAPN1 CCDC85C CCNT1 CDK3 CHMP1A CILK1 CINP CLCN6 CLEC7A CPPED1 CXCR2 DDN DGCR11 DIP2A DRC8
DTX4 ERN2 FBXL15 FILIP1L FPGS GNL1 GPATCH2 GPR137B GPR22 GPR27 H2AC13 H2AC14 H4C11 HDAC5 IL2RG ITGB7 KCNMB3 LAX1 MAP3K2 MBIP MBNL3 MECR MGC12488 MILR1 MUM1
NSUN3 NT5M NTSR1 NUBPL OSBPL2 PDE6C PIGK PKN1 PLEKHM2 PPDPF PRAF2 PTX3 RAB33B RAC3 RCAN3 RNF121 RNF19A RWDD3 SAMD9 SIRT6 SLC10A3 SLC4A2 SLC9A1 SMR3A SREK1IP1
SRGAP2 STAG3L1 TBX19 TCEA2 TIGD6 TLN1 TMEM127 TMEM212 TMEM268 TPCN1 TRABD TRIM68 TSPAN13 VNN2 XYLT2 ZBED8 ZDHHC24 ZNF280D ZNF324 ZNF506 ZNF571 ZSCAN31

Gene set: nefopam-2355
